CPC006 OV7 6H-BRD-K54256913-10.0
Homo sapiens, Enrichr library LINCS L1000 Chem Pert

Set type: genes differentially expressed after treatment with a drug or compound
Resource: https://clue.io/

Up-regulated or higher (42):
AK2 APAF1 ARHGAP44 ATP2B1 ATP2B2 BTF3P11 CAPN3 CD86 CDT1 CHERP CHRNA9 CLN5 COPS7B COPS8 COX7A2 CYB561 DTNA GPX3 HAVCR1 HERC6 HROB IDUA INVS ITGB4 KAZALD1
KDM4C LBR NFKBIB NR4A3 NTRK2 NUP93 OXCT1 PCM1 PLK1 PUS7L RNF34 RPN1 SMC3 SMYD3 TMEM97 TRMT5 XPO7

Down-regulated or lower (97):
- ABCF2 (ATP binding cassette subfamily F member 2)
- ABHD2 (abhydrolase domain containing 2, acylglycerol lipase)
- AGL (amylo-alpha-1,6-glucosidase and 4-alpha-glucanotransferase)
- AK2 (adenylate kinase 2)
- AKAP9 (A-kinase anchoring protein 9)
- AKIRIN2-AS1
- ALAS1 (5'-aminolevulinate synthase 1)
- ALDH3A1 (aldehyde dehydrogenase 3 family member A1)
- APBB2 (amyloid beta precursor protein binding family B member 2)
- ARHGAP33 (Rho GTPase activating protein 33)
- ASB4 (ankyrin repeat and SOCS box containing 4)
- ASGR2 (asialoglycoprotein receptor 2)
- ATP5F1D (ATP synthase F1 subunit delta)
- AZGP1 (alpha-2-glycoprotein 1, zinc-binding)
- BBS9 (Bardet-Biedl syndrome 9)
- BBX (BBX high mobility group box domain containing)
- BCL7A (BAF chromatin remodeling complex subunit BCL7A)
- BRCA2 (BRCA2 DNA repair associated)
- BRD3OS (BRD3 opposite strand)
- BTF3 (basic transcription factor 3)
- BUB1 (BUB1 mitotic checkpoint serine/threonine kinase)
- CACNG4 (calcium voltage-gated channel auxiliary subunit gamma 4)
- CALCRL (calcitonin receptor like receptor)
- CAPRIN1 (cell cycle associated protein 1)
- CDH10 (cadherin 10)
- CEBPE (CCAAT enhancer binding protein epsilon)
- CEP135 (centrosomal protein 135)
- CLEC7A (C-type lectin domain containing 7A)
- COL19A1 (collagen type XIX alpha 1 chain)
- DAG1 (dystroglycan 1)
- DICER1 (dicer 1, ribonuclease III)
- DNAJC22 (DnaJ heat shock protein family (Hsp40) member C22)
- EDA (ectodysplasin A)
- EEF1D (eukaryotic translation elongation factor 1 delta)
- EID1 (EP300 interacting inhibitor of differentiation 1)
- EIF1B (eukaryotic translation initiation factor 1B)
- EIF5A (eukaryotic translation initiation factor 5A)
- EPHA3 (EPH receptor A3)
- EPS8 (EGFR pathway substrate 8, signaling adaptor)
- FAS (Fas cell surface death receptor)
- FBXL6 (F-box and leucine rich repeat protein 6)
- FLNA (filamin A)
- FN1 (fibronectin 1)
- FOXG1 (forkhead box G1)
- GCLC (glutamate-cysteine ligase catalytic subunit)
- GRM7 (glutamate metabotropic receptor 7)
- GYG2 (glycogenin 2)
- H4C4 (H4 clustered histone 4)
- HBB (hemoglobin subunit beta)
- HFE (homeostatic iron regulator)
- HHEX (hematopoietically expressed homeobox)
- HNRNPL (heterogeneous nuclear ribonucleoprotein L)
- IGF2R (insulin like growth factor 2 receptor)
- IGFALS (insulin like growth factor binding protein acid labile subunit)
- IGLV6-57 (immunoglobulin lambda variable 6-57)
- IL1R2 (interleukin 1 receptor type 2)
- INF2 (inverted formin 2)
- ING1 (inhibitor of growth family member 1)
- IQCH (IQ motif containing H)
- ITFG2 (integrin alpha FG-GAP repeat containing 2)
- ITGB3 (integrin subunit beta 3)
- ITPR1 (inositol 1,4,5-trisphosphate receptor type 1)
- KAT7 (lysine acetyltransferase 7)
- KHDRBS3 (KH RNA binding domain containing, signal transduction associated 3)
- KNL1 (kinetochore scaffold 1)
- LAMP5 (lysosome associated membrane protein 5)
- LEPR (leptin receptor)
- NPAS2 (neuronal PAS domain protein 2)
- NPBWR2 (neuropeptides B and W receptor 2)
- NR2F6 (nuclear receptor subfamily 2 group F member 6)
- NREP (neuronal regeneration related protein)
- PHC1 (polyhomeotic homolog 1)
- PMP22 (peripheral myelin protein 22)
- PMPCA (peptidase, mitochondrial processing subunit alpha)
- PNLIPRP2 (pancreatic lipase related protein 2 (gene/pseudogene))
- PPID (peptidylprolyl isomerase D)
- PPP2R5A (protein phosphatase 2 regulatory subunit B'alpha)
- PRR5 (proline rich 5)
- PRY (PTPN13 like Y-linked)
- PTPN13 (protein tyrosine phosphatase non-receptor type 13)
- RAB11FIP2 (RAB11 family interacting protein 2)
- RRP1B (ribosomal RNA processing 1B)
- RUVBL1 (RuvB like AAA ATPase 1)
- SCRN1 (secernin 1)
- SH3BP5 (SH3 domain binding protein 5)
- SNHG20 (small nucleolar RNA host gene 20)
- SNX6 (sorting nexin 6)
- ST3GAL6 (ST3 beta-galactoside alpha-2,3-sialyltransferase 6)
- TBPL1 (TATA-box binding protein like 1)
- TCEA2 (transcription elongation factor A2)
- WASHC3 (WASH complex subunit 3)
- ZFAND5 (zinc finger AN1-type containing 5)
- ZNF10 (zinc finger protein 10)
- ZNF79 (zinc finger protein 79)
- ZNF821 (zinc finger protein 821)
- ZNF83 (zinc finger protein 83)
- ZNF862 (zinc finger protein 862)
